Organism: Homo sapiens
Source: Harmonizome dataset LINCS L1000 CMAP CRISPR Knockout Consensus Signatures
Set type: gene perturbation
Association: gene-gene associations by differential expression of gene A following perturbation of gene B
Measurement: gene expression by L1000 assay

Increased expression (250):
DNAJA3, COG7, AMIGO2, CXCL10, SGK1, CITED2, FN1, CXCL13, NVL, MICAL2, H2BC5, CXCL9, CCL5, TIMM22, BST2, GPNMB, CAMK2N1, COL4A5, RNF167, TUFT1, GADD45A, KRT18, SMURF2, SLC38A1, EIF5A,
TFPI2, C3, CTSD, PTK2B, LOXL2, THBS1, OPN3, TNFSF10, FTH1, BASP1, AKAP9, NXN, REXO2, ADAM9, IER5, DEGS1, PIEZO2, S100A9, LDOC1, S100A8, CHIC2, MEIS2, PLK2, SEMA3C, PLEKHM1,
NOTCH2NLA, PRPF4, SOCS1, VAMP8, ITGAM, H1-2, TGM2, HTRA1, XIC, PHLDA2, IFI6, RIN2, SH3BGRL, H2BC12, IL32, IRF8, NPIPB3, CD9, CAPG, EZR, EOLA1, SLC31A2, KRT7, RGS4, LITAF,
FKBP1A, CHST15, IFI27, C1QA, IDO1, KMO, CTSB, PLA2G4A, PHACTR2, PKD2, ZNF91, PRKAR2B, TNFRSF10B, NUAK1, IFNAR1, TBC1D8, NUPR1, MGRN1, ENC1, PFKP, IRAG2, MYOF, SLPI, PTGER4, NAGK,
PRSS8, TCTA, GSDME, G6PD, GPRC5A, MITF, GZMK, SOD2, ATP6V1D, PIK3CA, ZNF395, RND3, ARNT2, SERPINB2, HLA-DQA1, EOLA2, CD55, TAX1BP3, MBD1, PIK3CD, TNFRSF12A, CXCL11, APOC1, DGKZ, ABCC1,
ZNF512B, GJA1, MYLIP, SIK1, HMOX1, AREG, STXBP2, SIRPA, KLHDC2, PRSS21, ZNF331, TFEC, RAP1GAP2, CD84, IL10RA, MAVS, EMP3, TNFSF4, PAPSS2, MICAL1, PLAAT4, NIBAN1, PDLIM7, FBN2, NKG7,
SIDT2, GNA11, ISG15, SLC20A1, ABCC10, SYNGR3, SLC31A1, NCF2, XAF1, SPOCK1, MIR22HG, PARP12, PLXNA1, IL6R, KRT23, CTSA, SEPHS2, CCDC88A, EXT1, CMAHP, SEMA4C, CYBB, ACTN1, NNMT, UQCR11,
CSAD, SCGB2A1, IDS, MLPH, PLD3, NOX4, KYNU, TES, PXDN, IL18, DYNLT1, NKX3-1, VEGFA, GALNT6, KLK3, OFD1, LEPROT, TFAP2C, DAB2, TGFB1, TIMP1, IKBKE, CUX1, GALNT14, DUSP1,
ADAMDEC1, BIK, OAZ3, HSPA6, PMP22, HSPA1A, CD86, ENTPD4, PLOD2, ARHGEF18, GZMA, SFN, UBFD1, PRKRIP1, ATP2B4, CDC34, COL9A2, NADK, GMCL1, MAPK1, SDS, RPS6KB1, AXL, KANK1, LGALS2,
MEIS1, MBOAT7, CASP8, FADS3, PDGFC, IGF2R, TPST2, UBE2Q1, ADAP2, MYC, IGSF3, MEST, HDAC9, PYCARD, FGL2, KRT8, DUSP5, MS4A4A, ZKSCAN1, CLEC7A, MPHOSPH8, EMC6, NCDN, TRAPPC6A, MICB

Decreased expression (250):
SSBP2, S100P, HBB, CXCL5, TCN1, OLFM4, PUF60, TFF1, PCSK1, TSPAN8, ID4, CXCL12, LGALS4, DUOX2, CEACAM5, CCN2, SPINK1, PTPRN2, NTRK2, NFATC3, PPARG, HEPH, TFF3, CTSZ, GRIA2,
EIF1AY, CHAC1, ANK2, SERPINB5, RPS4Y1, RCAN1, CDH3, NES, ATP1A2, G0S2, BEX1, NEBL, GATM, PCDH9, S100B, PCOLCE, MEN1, LRRN3, CHGB, BHLHE41, DOK5, FCGBP, PELI2, PTP4A2, HS3ST1,
FA2H, CLC, SORD, DACH1, CXCL1, NTS, TIMP4, ZDHHC6, TMEM38B, CLIC5, KCNE4, PSAT1, ARID4A, IMPDH2, NFASC, CXCL14, HOXC6, CDC20, PTPRZ1, ATP10B, OLFML3, PRDX2, AGR2, LMCD1, LEPR,
KRT19, PLP1, KDM5D, NR1D2, COL14A1, CHD7, LGR5, HAS2, FTO, GPM6B, FABP7, NAP1L3, ALDOB, GPC3, LASP1, FABP1, KRT20, GMDS, LY6D, SLC16A5, MARCKSL1, TECR, CYBA, MAP2K6, MLF1,
HMGB1, MGP, DSG3, DLGAP5, PMP2, CRIP1, RUVBL1, SELENOP, AKR1B10, HEY2, GPM6A, MARCKS, LTF, FAR2, PKIA, CHPT1, EDNRB, THYN1, COX7A1, CEMIP, TMEM176A, SGCG, CALB1, POLE2, EEF1A2,
H1-0, REG1A, SRPX2, ACTA1, TM4SF1, MAP7, CXCL6, AKAP7, ADD3, FGFR3, SLC4A4, DDX11, PRKDC, SRPX, MMP3, GPA33, AGT, CH25H, FERMT1, HMGB2, SERPINA3, ITM2C, AKR1C3, SPINK4, FRZB,
RNF128, MMP12, TMEM100, ADIRF, STEAP1, MAB21L2, ENPP4, IMPA2, ACSL5, ESRP1, MDFIC, ZSCAN18, TBC1D31, NPTX2, GALNT12, NRN1, H1-10, ASPH, OLFM1, MUC13, ASCL1, SYNM, TMEM47, MYOT, GSPT2,
ITGA6, NDUFV2, IL17RB, SPC25, ANP32E, SMAD2, PCBP1, GAP43, CALML4, RAB25, TSPAN7, CDC42EP4, SLC39A4, NAE1, ADAT1, FMO2, DHRS11, SCRG1, IGFBP5, NDN, TYRP1, ITM2A, SPA17, PLEKHB1, CYTL1,
EPS8L3, CHRDL1, HEY1, AGTR1, DEFA5, CD320, PLSCR4, CLCA1, ENPP2, PGAP2, CFI, LZTFL1, B4GALT6, WASHC4, PCOLCE2, APLNR, QPCT, SRC, SUB1, CDH1, GPSM2, SCAMP1, SKIC8, GRAMD1C, VIL1,
TUBB2A, CDCA4, NAP1L2, SNRPD1, TM4SF20, CXCL8, COL1A2, ATP5F1A, UBQLN2, COQ8A, ZBTB18, RARRES1, OLFML2B, UST, BGN, ESD, ZNF165, CEP15, TGFBR3, CRYAB, LIG1, GFAP, VWF, RNASEH2A, COLEC12

Set: MAPK15
mitogen-activated protein kinase 15.  (NCBI Entrez Gene Database, 225689)
Link: https://ncbi.nlm.nih.gov/gene/225689
